Transcript Tongues 4-Nqo Ethanol GSE62125 1
Mus musculus, Enrichr library RNAseq Automatic GEO Signatures Mouse

Study: GSE62125
Set type: genes differentially expressed between conditions of a GEO RNA-seq study

Up-regulated or higher (250):
2310061I04Rik, 2410137M14Rik, Abhd14a, Adamtsl5, Adcy4, Ahsa1, Ahsa2, Aip, Ak4, Akr7a5, Akt1s1, Aldoa, Amigo1, Angptl2, Apbb1, Aplnr, Aqp1, Arhgef15, Arhgef17, Armc2, Asb2, Atf5, Bend6, Bgn, C2cd2,
Ca14, Camkv, Card19, Casr, Cav1, Cd151, Cdc34, Cdk20, Cdpf1, Cep20, Cep63, Cfap74, Cilp2, Cmc2, Cmss1, Coa3, Coch, Col15a1, Col22a1, Col26a1, Col6a2, Comp, Creld1, Crispld1, D2hgdh,
Dchs1, Ddit3, Det1, Dglucy, Dipk1a, Dmwd, Dnaja4, Dnajb2, Dnajc30, Dnlz, Dpysl2, Dtnbp1, DUSP13, Dusp3, Dysf, Emilin1, Esp18, F2rl3, Fez2, Fgf6, Fhl4, Fhod1, Fibin, Fkrp, Flcn,
Flnc, Foxn4, Frat1, Fxn, Gabrg2, Gadd45gip1, Gfm2, Gid4, Gm11953, Gm14017, Gm27029, GM42742, Gm7507, Gm7556, Gng11, Gpihbp1, Gpr4, Gstm3, H2bc6, Hacd1, Hecw2, Hey1, Higd1b, Hikeshi, Hspa12b,
Hspa1l, Hspg2, Hsph1, Ifngr2, Ighg2c, Ilrun, Ip6k3, Josd2, Kbtbd12, Kcnc1, Kcng4, Kcnk3, Kcp, Kera, Klhl34, Krt79, Lama4, Maip1, Map1a, Map3k7cl, Mapkapk5, Mettl21e, Mgme1, Mib2, Mkks,
Mmaa, Mrm2, Mrm3, Mrpl1, Mrpl23-ps1, Mrpl28, Mrpl34, Mrpl4, Mrpl45, Mrpl46, Mrpl51, Mrpl55, Mrps16, Mrps35, Mrps6, Mrps9, Mtg1, Mtln, Mxra8, Myct1, Myh10, Myl2, Myl3, Myo18b, Naa38,
Ndufaf4, Ndufaf8, Nes, Nkain1, Nmnat1, Nmnat3, Nos3, Notch4, Npepl1, Nrep, Nrxn1, Nudt3, Nudt8, Opa3, Pacsin3, Pals2, Pank4, Pcdh12, Pcnx2, Pdf, Pdgfra, Pdgfrl, Phb1, Phyhd1, Plekho1,
Plod1, Plxnd1, Pon1, Ppp1r27, Ppp1r36dn, Prelp, Prss36, Ptges3l, Ptprb, Ptprr, Ptx4, Rab11fip3, Rasip1, Ret, Rgs5, Rhbdd3, Rilpl1, Rom1, RP23-389K5.5, Rusc2, Cabp1, Sctr, Sdhaf2, Sec23a, Selenow,
Serpinb1c, Serpinh1, Sipa1, Slc16a3, Slc25a19, Slc25a33, Slc33a2, Slc38a4, Slc39a3, Slc47a1, Smtnl2, Sod3, Sox18, Spag4, Spef1, Spr, Ssu2, St13, St3gal5, Stk40, Sulf1, Tceal7, Tecr, Tfeb, Tgfb3,
Tie1, Timp4, Tlcd3b, Tmed1, Tmem200b, Tmem204, Tmem253, Tnnt1, Tomm40l, Trarg1, Trim47, Trim63, Trpv1, Tshr, Tspan2, Twnk, Ung, Urgcp, Vash1, Ybx2, Zbtb47, Zfp358, Zfp583, Zfp691, Zswim9

Down-regulated or lower (250):
Aadac, Abca12, Abcc3, Abcg4, Abracl, Acp3, Acsl5, Adamts1, Adar, Adh7, Adnp, Aknad1, Akr1b8, Akr1d1, Aldh3b3, Ammecr1, Ankk1, Ankle1, Apol7c, Arg1, Arhgap30, Arrdc4, Ass1, Atg9b, Atp11b,
BC100530, Blk, Blmh, Btbd19, C6, Ca12, Camk1d, Catsperz, Cbx4, Ccdc7b, Ccl17, Ccl20, Ccl22, Ccr5, Cd244a, Cd3d, Cd3e, Cd3g, Cd4, Ceacam19, Ces2c, Chi3l1, Chil4, Chit1, Ckmt1,
Clec2g, Clec4n, Coro1a, Cstb, Cstf3, Cxadr, Cxcl13, Cxcl16, Cxcl9, Cxcr3, Cxcr6, Cytip, Ddr1, Defb3, Dhrs1, Dip2a, Dnase1l3, Dpep1, Ear6, Eif2ak2, Elovl7, Endou, Epha4, Errfi1, Esd,
Esrp1, Fabp5, Fcgr2b, Fos, Fosl2, G6pdx, Gbp6, Gclc, Gclm, Gins2, Gipc2, Gjb2, Gk, Glyat, Gm11478, Gm12250, Gm12366, Gm14138, Gm42715, Gm44609, Gml, Gpr132, Gpr141, Gpr160, Gpx2,
Gramd1c, Gsdma2, Gsdmc, Gss, Gsta1, Gsta5, H2-D1, H60c, Has2, Havcr2, Hif1a, Hmgcr, Hmgcs1, Hsd17b7, Icos, Idi1, Idi2l, Ids, Iffo2, Igtp, Iigp1, Ikzf3, Il1rl2, Il21r, Il23r,
Il2rb, Il36a, Il36rn, Itgax, Klk13, Klk2-ps, Klk6, Klk7, Krt1, Krt16, Krt42, Krt6b, Krt90, Lat, Lce1m, Lcn2, Ldlr, Lipn, Lrp8, Lss, Ltb, Magi3, Mcc, Mcpt2, Mgst1,
Mlkl, Mroh3, Ms4a4c, Myo5b, Neil3, Nfkbiz, Nlrc5, Nod2, Nqo1, Otop3, Pabpc1, Pappa, Pdcd1, Pglyrp4, Pira1, Pla2g4d, Pla2g4e, Pou3f1, Procr, Prom2, Prr13, Psmb8, Psors1c2, Psrc1, Ptgr1,
Ptk2b, Ptprc, Ptprcap, Rbm3, Rhof, Rnase2a, Rnase2b, Rnf149, Robo1, S100a8, S100a9, Saa1, Scart1, Tdh, Sla, Serpina3f, Serpina3i, Sgpp2, Sirpb1b, Sirpb1c, Skint3, Slc14a1, Slc1a3, Slc1a4, Slc2a1,
Slc35f2, Slc3a2, Slc5a1, Slc7a11, Slc7a3, Slfn1, Slfn10, Slfn2, Slfn4, Slurp2, Smpdl3b, Sp9, Spn, Sprr1b, Sprr2a1, Sprr2a2, Sprr2a3, Sprr2b, Sprr2d, Sprr2e, Sprr2g, Sprr2h, Sprr2i, Sptlc1, Sqle,
Stard4, Suco, Tap1, Tex101, Tfrc, Tgm1, Tkt, Tlr1, Tmprss4, Tnfrsf9, Trdc, Trgc1, Trim62, Tsku, Ttpa, Tuba1c, Twf1, Txn1, Ugdh, Ugt1a7c, Uox, Zbtb9, Zc3h12a, Zfp36l1, Zmynd15
